# CB-68-SP90_0.01uM

Organism: Homo sapiens
Source: Harmonizome dataset NIBR DRUG-seq U2OS MoA Box Gene Expression Profiles
Set type: drug perturbation
Association: gene-drug perturbation associations by differential expression of gene following drug perturbation
Measurement: gene expression by RNA-seq

Dose=0.01uM, Omapatrilat, Angiotensin-I Converting Enzyme (ACE) Inhibitors;Neprilysin (Enkephalinase, Neutral Endopeptidase, NEP) Inhibitors targeting ACE, MME (Novartis, 656629)

Increased expression (3):
PPDPF, RPL31, TNNT1

Decreased expression (8):
CERK PPP1R8 PSAT1 CDH2 SNX6 RRAGC GLI2 CMPK1

Link: https://pubchem.ncbi.nlm.nih.gov/compound/656629
